# BRD-A20126139_MEDRYSONE_VCAP_24.0_h_10.0_um

Organism: Homo sapiens
Source: Harmonizome dataset LINCS L1000 CMAP Signatures of Differentially Expressed Genes for Small Molecules
Set type: small molecule perturbation
Association: gene-small molecule associations by differential expression of gene following small molecule perturbation
Measurement: gene expression by L1000 assay

Increased expression (111):
- SLC2A3 (solute carrier family 2 member 3)
- GALC (galactosylceramidase)
- VTCN1 (V-set domain containing T cell activation inhibitor 1)
- EDN3 (endothelin 3)
- ABCG2 (ATP binding cassette subfamily G member 2 (JR blood group))
- MINDY1 (MINDY lysine 48 deubiquitinase 1)
- DLX5 (distal-less homeobox 5)
- ITGAM (integrin subunit alpha M)
- TXNIP (thioredoxin interacting protein)
- OLFML2A (olfactomedin like 2A)
- IRS2 (insulin receptor substrate 2)
- CDKN1A (cyclin dependent kinase inhibitor 1A)
- CREB3L1 (cAMP responsive element binding protein 3 like 1)
- TIMP3 (TIMP metallopeptidase inhibitor 3)
- CHN2 (chimerin 2)
- PPP1R3C (protein phosphatase 1 regulatory subunit 3C)
- RNASE2 (ribonuclease A family member 2)
- F13A1 (coagulation factor XIII A chain)
- LXN (latexin)
- SAT1 (spermidine/spermine N1-acetyltransferase 1)
- RAB11FIP2 (RAB11 family interacting protein 2)
- PDIA3 (protein disulfide isomerase family A member 3)
- EML3 (EMAP like 3)
- MSMB (microseminoprotein beta)
- GPER1 (G protein-coupled estrogen receptor 1)
- DDIT4 (DNA damage inducible transcript 4)
- GCNT1 (glucosaminyl (N-acetyl) transferase 1)
- FUCA1 (alpha-L-fucosidase 1)
- PXMP2 (peroxisomal membrane protein 2)
- ACP2 (acid phosphatase 2, lysosomal)
- BTG1 (BTG anti-proliferation factor 1)
- RAB4A (RAB4A, member RAS oncogene family)
- TBC1D9 (TBC1 domain family member 9)
- DUSP4 (dual specificity phosphatase 4)
- OLFML3 (olfactomedin like 3)
- GLUL (glutamate-ammonia ligase)
- TPD52L1 (TPD52 like 1)
- CD47 (CD47 molecule)
- SERPINF1 (serpin family F member 1)
- QPCT (glutaminyl-peptide cyclotransferase)
- OAT (ornithine aminotransferase)
- AZGP1 (alpha-2-glycoprotein 1, zinc-binding)
- REG1A (regenerating family member 1 alpha)
- PIK3R1 (phosphoinositide-3-kinase regulatory subunit 1)
- LPAR6 (lysophosphatidic acid receptor 6)
- SERPINA3 (serpin family A member 3)
- CFB (complement factor B)
- IRS1 (insulin receptor substrate 1)
- SIK1 (salt inducible kinase 1)
- PYCARD (PYD and CARD domain containing)
- ADAMTS5 (ADAM metallopeptidase with thrombospondin type 1 motif 5)
- HOMER2 (homer scaffold protein 2)
- MLPH (melanophilin)
- MCL1 (MCL1 apoptosis regulator, BCL2 family member)
- TPD52 (tumor protein D52)
- MAF (MAF bZIP transcription factor)
- CA1 (carbonic anhydrase 1)
- ACSL3 (acyl-CoA synthetase long chain family member 3)
- CYP1B1 (cytochrome P450 family 1 subfamily B member 1)
- CYBB (cytochrome b-245 beta chain)
- ABHD4 (abhydrolase domain containing 4, N-acyl phospholipase B)
- PROM1 (prominin 1)
- XBP1 (X-box binding protein 1)
- CD74 (CD74 molecule)
- GLRX (glutaredoxin)
- CYP1A1 (cytochrome P450 family 1 subfamily A member 1)
- AKR1C3 (aldo-keto reductase family 1 member C3)
- BASP1 (brain abundant membrane attached signal protein 1)
- FKBP1B (FKBP prolyl isomerase 1B)
- TCN1 (transcobalamin 1)
- CHST15 (carbohydrate sulfotransferase 15)
- CLPTM1 (CLPTM1 regulator of GABA type A receptor forward trafficking)
- ELAPOR1 (endosome-lysosome associated apoptosis and autophagy regulator 1)
- F5 (coagulation factor V)
- ALOX5 (arachidonate 5-lipoxygenase)
- SYNM (synemin)
- CAST (calpastatin)
- VSIG4 (V-set and immunoglobulin domain containing 4)
- DAG1 (dystroglycan 1)
- NEDD4L (NEDD4 like E3 ubiquitin protein ligase)
- KLF4 (KLF transcription factor 4)
- AKR1B10 (aldo-keto reductase family 1 member B10)
- LDLR (low density lipoprotein receptor)
- LGMN (legumain)
- 1060P11.3
- AKR1B1 (aldo-keto reductase family 1 member B)
- IL1R1 (interleukin 1 receptor type 1)
- MT1M (metallothionein 1M)
- NUCB2 (nucleobindin 2)
- RARRES1 (retinoic acid receptor responder 1)
- SLC26A2 (solute carrier family 26 member 2)
- TP53I3 (tumor protein p53 inducible protein 3)
- RUNX1 (RUNX family transcription factor 1)
- GJA1 (gap junction protein alpha 1)
- NKX3-1 (NK3 homeobox 1)
- PSAP (prosaposin)
- ADIRF (adipogenesis regulatory factor)
- ZFP36L2 (ZFP36 like 2 zinc finger CCCH-type)
- CBLB (Cbl proto-oncogene B)
- CRISPLD2 (cysteine rich secretory protein LCCL domain containing 2)
- PGC (progastricsin)
- UGCG (UDP-glucose ceramide glucosyltransferase)
- TSPYL5 (TSPY like 5)
- KDM4B (lysine demethylase 4B)
- BLNK (B cell linker)
- CD163 (CD163 molecule)
- SLC4A4 (solute carrier family 4 member 4)
- ECM1 (extracellular matrix protein 1)
- HERPUD1 (homocysteine inducible ER protein with ubiquitin like domain 1)
- TGFBI (transforming growth factor beta induced)
- ALDH1A1 (aldehyde dehydrogenase 1 family member A1)

Decreased expression (72):
- ADD3 (adducin 3)
- ANP32E (acidic nuclear phosphoprotein 32 family member E)
- ASPM (assembly factor for spindle microtubules)
- ATP8A1 (ATPase phospholipid transporting 8A1)
- AURKA (aurora kinase A)
- BUB1 (BUB1 mitotic checkpoint serine/threonine kinase)
- CCNA2 (cyclin A2)
- CCNB2 (cyclin B2)
- CCNF (cyclin F)
- CDCA3 (cell division cycle associated 3)
- CDK1 (cyclin dependent kinase 1)
- CDKN3 (cyclin dependent kinase inhibitor 3)
- CENPE (centromere protein E)
- CENPF (centromere protein F)
- CEP55 (centrosomal protein 55)
- CKS2 (CDC28 protein kinase regulatory subunit 2)
- CXCL14 (C-X-C motif chemokine ligand 14)
- CYCS (cytochrome c, somatic)
- DDC (dopa decarboxylase)
- DENND1B (DENN domain containing 1B)
- DIAPH2 (diaphanous related formin 2)
- DLGAP5 (DLG associated protein 5)
- DPYSL2 (dihydropyrimidinase like 2)
- ENOPH1 (enolase-phosphatase 1)
- EXO1 (exonuclease 1)
- EZH2 (enhancer of zeste 2 polycomb repressive complex 2 subunit)
- FBXL12 (F-box and leucine rich repeat protein 12)
- GTSE1 (G2 and S-phase expressed 1)
- HERC5 (HECT and RLD domain containing E3 ubiquitin protein ligase 5)
- HES1 (hes family bHLH transcription factor 1)
- HMMR (hyaluronan mediated motility receptor)
- HOPX (HOP homeobox)
- IGFBP7 (insulin like growth factor binding protein 7)
- IGKC (immunoglobulin kappa constant)
- ISG15 (ISG15 ubiquitin like modifier)
- KIF14 (kinesin family member 14)
- KIF15 (kinesin family member 15)
- KIF18A (kinesin family member 18A)
- KIF20A (kinesin family member 20A)
- KIF23 (kinesin family member 23)
- KIF2C (kinesin family member 2C)
- KLHL23 (kelch like family member 23)
- KPNA2 (karyopherin subunit alpha 2)
- MELK (maternal embryonic leucine zipper kinase)
- MKI67 (marker of proliferation Ki-67)
- MYC (MYC proto-oncogene, bHLH transcription factor)
- NCAPG (non-SMC condensin I complex subunit G)
- NCAPH (non-SMC condensin I complex subunit H)
- NDC80 (NDC80 kinetochore complex component)
- NEK2 (NIMA related kinase 2)
- NR2F1 (nuclear receptor subfamily 2 group F member 1)
- NUSAP1 (nucleolar and spindle associated protein 1)
- OXCT1 (3-oxoacid CoA-transferase 1)
- PBK (PDZ binding kinase)
- PDZK1IP1 (PDZK1 interacting protein 1)
- PFKP (phosphofructokinase, platelet)
- PLK1 (polo like kinase 1)
- PSAT1 (phosphoserine aminotransferase 1)
- PTTG1 (PTTG1 regulator of sister chromatid separation, securin)
- RUFY3 (RUN and FYVE domain containing 3)
- SHCBP1 (SHC binding and spindle associated 1)
- SPAG5 (sperm associated antigen 5)
- SPC25 (SPC25 component of NDC80 kinetochore complex)
- ST7 (suppression of tumorigenicity 7)
- TACC3 (transforming acidic coiled-coil containing protein 3)
- TEX30 (testis expressed 30)
- TFPI (tissue factor pathway inhibitor)
- TOP2A (DNA topoisomerase II alpha)
- TPX2 (TPX2 microtubule nucleation factor)
- TSPAN8 (tetraspanin 8)
- TYRP1 (tyrosinase related protein 1)
- UBE2C (ubiquitin conjugating enzyme E2 C)
